LJP007 A549 24H-OTSSP167-10
Homo sapiens, Enrichr library LINCS L1000 Chem Pert

Set type: genes differentially expressed after treatment with a drug or compound
Resource: https://clue.io/

Up-regulated or higher (47):
PCDH7, TSPAN13, PLVAP, FRZB, CD74, COL3A1, IDO1, OLFML2B, CPE, VWA5A, CNPY3, NOTCH1, HPSE, BCHE, NIBAN1, EIF5A, AIF1, CPM, ECM1, LGALS3BP, ITM2C, ITM2A, SCPEP1, CD300A, MEIS2,
HCAR3, MXRA5, HTRA1, MMP9, PADI2, SPARCL1, CLEC2B, A2M, CAPG, GPNMB, COL11A1, IGFBP5, ENPP2, STC1, HPGD, FOSB, C1orf54, LST1, DDX17, MT1E, CTSK, CHI3L1

Down-regulated or lower (30):
YBX3, TSPYL5, MACF1, ALDH3A1, ALDH1A1, CXCL5, RRAS2, TLE1, RAD23B, PDZK1, NEBL, SMAD3, BASP1, PCNA, TRAPPC3, PRKCA, TGM2, PAK4, HMOX1, POP4, IGFBP4, TM4SF1, AKR1C2, TLR4, RNPS1,
HSPA1A, AKAP12, MAPK1IP1L, LBH, CXCL1
